Gene list: ULK-101_RKO
Species: Homo sapiens
Database: Harmonizome dataset Tahoe Therapeutics Tahoe 100M Perturbation Atlas
Description: ULK-101 perturbation in RKO cell line (Tahoe Therapeutics)
Set type: drug perturbation
Association: gene-drug perturbation associations by differential expression of gene following drug perturbation
Measurement: gene expression by RNA-seq

Increased expression (100):
ABL2 HSPA5 FRMD6 EXT1 NAV3 JMJD1C HDAC9 PABPC1 ZNF438 FRMD4A SEMA3A ARHGAP22 ZEB1 ITGB1 MCTP1 ELL2 AGO2 SAMD4A ZSWIM6 HSP90B1 MAPKAP1 ASAP1 SGMS2 EEF2 NFAT5
MAST4 ETS1 RASA2 ASAP2 GLS2 CANX NPM1 HIVEP2 IARS1 RCOR1 ZFAND3 IGF2BP2 RABGEF1 VPS13B SIPA1L1 TUT7 JUN ITPR2 ERBIN DGKI CREB5 NABP1 PARD3 CALU VMP1
EFL1 SETX CAPRIN2 PPP1R15A TJP1 CTNNA1 USP34 PSME4 ABL1 AKAP12 ARIH1 PITPNC1 RB1CC1 TFPI YWHAZ WDFY2 IMMP2L ENTPD7 CD44 ANXA5 ACTG1 SMURF2 USP9X MDM2 ZBTB43
RAP1B ADTRP HERC4 NAV2 IL6ST INTS6 ASCC3 MED13L RAB7A TM4SF19 TMEM41B RNF19A OSBPL8 ZBTB38 PUM1 KMT2E CRIM1 CORO1C EEF1A1 PTK2 FNDC3B STC1 DSCAM LARGE1 PPFIBP1

Decreased expression (100):
MT2A, RPL35A, PFN1, TMSB10, RPS6, FTL, RPL37A, POTEF, RPS3, RPL9, HSP90AA1, PTMA, RPLP2, UQCRB, RPS13, RPS19, RPL36, RPL11, RPL26, HMGA1, RPS12, MT1X, RPL19, RPS21, CALD1,
IFITM2, RPL30, RPS10, IFI6, SMC4, S100A9, RPL23, GAPDH, TPT1, RPL13A, RPLP1, RPS27A, ATAD2, GNAS, RBM25, LDHB, RBPJ, PNISR, RPS17, NOP56, ATP5F1B, DEK, DIAPH3, IFITM3, RPS5,
ISG15, MKI67, MTAP, RPL31, RAB3IP, B2M, PABPN1, COX4I1, RPL36AL, TTR, CBX3, PKM, KRR1, HMGB1, CENPF, TPI1, PSMA7, IFITM1, PNN, RPS29, HLA-C, NACA, RPL35, COX5A, SREK1,
RPL37, RPL7A, RPL22L1, S100A2, ENO2, RPS26, RPL38, ADAR, RPL28, RRM1, TIMP1, PSIP1, NFIA, G0S2, TAF1D, KIF20B, PPDPF, TUBA1B, SNRPF, RPL7, GNB2, COX6C, SLC25A3, ANP32B, UBL5
